Organism: Homo sapiens
Source: Harmonizome dataset LINCS L1000 CMAP CRISPR Knockout Consensus Signatures
Set type: gene perturbation
Association: gene-gene associations by differential expression of gene A following perturbation of gene B
Measurement: gene expression by L1000 assay

Increased expression (249):
KRT14, HSPA1A, GADD45A, IPO13, KRT17, CA12, TACSTD2, ADIRF, TRIM29, AREG, SLPI, KRT7, CYP1B1, SMURF2, HMOX1, KRT23, KRT5, FTH1, CNOT4, PLK2, BIK, H2BC5, INHBA, IER5, SERPINB2,
PLAAT3, MT1X, S100A8, ASS1, PELI1, CYP4B1, PPP1R16B, LSM5, GPRC5A, STK26, BTG1, HTRA1, PHLDA2, LCN2, CSTA, CKS2, KLK6, GPR137B, G0S2, OPN3, SLC35F2, ACSL1, PTK2B, RABGGTB, RALA,
HSPH1, RND3, KRT15, CCN2, CRYAB, SGK1, GSTP1, SCGB1D2, DUSP14, SLC30A1, TPD52L1, NEU1, CLEC11A, DEFB1, BASP1, CXCL8, TUBA4A, SLC31A2, SCGB2A1, WT1, NAT1, AMIGO2, NPC2, ARHGAP29, LTF,
HOXC10, RRAGC, SC5D, TES, KLK5, ZBED2, KLK10, PTHLH, FOLR1, RRAS2, MYO5A, DNAJB1, RAP2B, H2BC12, FHL2, MAGEA3, LYPLA1, UTP11, CDKN1A, TSPYL5, BAZ1A, CTSD, CHORDC1, PRPF4, LY96,
OSBPL9, LTBP2, CDC42EP3, LBH, SLC2A6, HAUS3, GNL2, NUP58, WTAP, PIP, KLK11, MME, INSL3, SLC19A2, S100A11, ARMCX3, PLAAT4, RPS27L, P2RX5, PRKCI, PLA1A, TM4SF1, KLK7, DNAJB4, ELOVL1,
TIMM22, MYB, SNAPC1, CCNH, ZC3H15, HSPA4L, TUFT1, SRGN, C21orf91, MMP9, SCGB2A2, NEFH, GADD45B, PFDN2, JMJD1C, TIPARP, TNFAIP3, STK17A, HOXC6, MUC1, PTGDS, INPP1, TNFRSF21, TAX1BP3, TSPO,
MIR22HG, PPCS, TGFA, OFD1, S100A2, CTBS, ATP2B1, PTEN, DUSP5, GAS6, ATP5MJ, RTCA, CD38, S100A9, ZMAT3, USP3, SLC35D1, YRDC, DNAJC2, PPP1R15A, NRIP3, CDK17, RIT1, IDI1, DEPTOR,
SCUBE2, NT5E, RELB, ARHGEF2, OSBPL10, RBM15, AMOTL2, SCPEP1, FRMD4B, CDK7, INTS13, MRPL18, FXYD2, UPP1, IGLL1, HACD2, GALNT1, PABPC4, ZZZ3, CRYM, C1GALT1, SLC2A1, CTSH, HMGCS1, LAMC2,
APOD, PDGFC, DNM1L, LRPAP1, SERPINE2, RNF19B, TMEM243, VPS4B, MYOF, FADS3, APOC1, CHD1, CYP27B1, RIDA, CSRP2, IL1B, LGALS3, SLC38A1, UCP2, RNF6, CMC2, NKX3-1, CD9, TSC22D2, ELF4,
ETNK1, AKR1B1, DAAM1, DUSP7, GOLT1B, S100A12, ARMCX6, LY86, ARTN, CAST, ARHGDIB, CDS2, ETF1, NPY, ZBTB11, RNF111, VAV3, TGIF1, ACSL3, TRIM8, TRAPPC6A, MET, ZMPSTE24, MT1G

Decreased expression (249):
SERPINA3, COLEC12, GNAS, GPC3, AGR2, NRN1, PRDX2, SPARC, HPGD, PAX6, CPE, FHL1, A2M, LAMA4, EEF1A2, PLN, ADH1B, SELENOP, DMD, SDC2, SORBS1, PLA2G2A, COQ8A, GSTT1, PCSK1,
LMO3, ENO2, PTCH1, SRSF1, MOXD1, STON1, RPL10, PBX1, TFPI, NELL2, PER3, AURKB, ASPN, FXYD6, ACKR3, ECHDC2, GPM6A, TXNIP, NQO2, NCAM1, COL4A5, CADM1, PIP4K2B, PDLIM3, ANXA6,
EPAS1, H1-10, KLHDC3, CD99, HNRNPA3, FCGBP, NR2F1, SNX7, DPYSL3, CCNB1, F3, BIRC5, DHRS3, PCMTD2, LTBP1, SMARCA1, DES, P2RY14, COL15A1, BPHL, MSX1, LOX, BTBD3, ALDH3A2, NFASC,
PSRC1, ABCA8, DAPK1, TIMP3, CDC25B, MMP12, EHBP1, CHEK2, OPHN1, GALNT12, HOPX, FABP7, SLC2A4RG, IFRD2, CROCCP2, SERPIND1, ACP6, PPP3CB, SLC6A8, KLHL23, ALDOC, ATP1A2, INSM1, IL13RA2, GLO1,
GSTA4, GCK, APOA2, PTPRN2, CASP10, LGALS1, CD302, RPS4Y1, CDCA3, MEIS2, RNASEH2A, TUBB2A, DLG3, MEN1, TPI1, C1RL, TSPAN8, B3GNT1, SCAMP1, ADH1C, ACTG2, P4HB, ECI2, SUB1, AARS1,
ITIH2, PSIP1, SLIT2, CA9, IFI44L, GASK1B, HBB, OAZ1, ZBTB20, MMP3, AP2M1, RNF130, CCR5, KIF1B, TNNC1, SCD5, ENO1, MX2, SRSF6, CCT5, PRMT1, C1R, NR1D2, TUBB2B, PCSK1N,
CFI, ANXA10, CYP3A5, ALDH5A1, RHOBTB3, HLA-B, S100B, ASF1B, MFAP4, XAF1, ACSL5, CADPS2, COL1A2, DHFR, PCK2, GRIA2, LPCAT1, WNT5A, DUOX2, ASPM, JADE2, PRMT2, ADAM28, REG3A, FABP1,
PFKL, ANG, ATP9A, TFF1, SERPINB6, BCL2, PCGF2, DDIT4, DEK, MFAP2, DENND2B, COPS7A, CHGA, PIH1D1, PIN1, PSMC3, FOXM1, CALD1, CSDE1, TAF7, HMGB1, ATP2B4, AKR1B10, SLCO4A1, HEY1,
RCAN2, FLOT2, RSAD2, DDX17, CPVL, SRC, PDGFRA, SRP9, CAPZB, EPN2, FOXF2, WFDC1, WFS1, KIF20A, FMO2, PPP1CB, GUSBP3, DFFA, SI, OIP5, TRMT5, CEACAM5, LRRN3, NDFIP1, SPINK5,
OLFM1, EPB41L3, LIN28A, HLA-DPA1, ERAP2, BMP4, HDAC6, FXYD1, KDM5D, PMP22, ABHD17A, SLC2A10, PRRX1, ANP32A, BEX1, ALDH1A2, MTUS1, APLP1, CTNNBIP1, COPA, FLOT1, CBX7, NUCKS1, PITX1

Set: TMEM156
transmembrane protein 156 (NCBI Entrez Gene Database, 80008)
Link: https://ncbi.nlm.nih.gov/gene/80008
